CPC013 HEPG2 6H-vorinostat-10.0
Homo sapiens, Enrichr library LINCS L1000 Chem Pert

Set type: genes differentially expressed after treatment with a drug or compound
Resource: https://clue.io/

Up-regulated or higher (154):
ABCB9, ABHD4, ABR, AGPAT1, AIRIM, ALAD, ALAS1, ALDOB, ANXA7, APAF1, APBA1, APOE, APOOL, AQP4, ARF3, ARHGAP28, ARHGAP35, ARID1A, ARL4C, ATMIN, AURKA, AURKB, BAP1, BAX, BCL7A,
BEST2, BIRC2, BZW1, C1orf35, C1QA, C1QB, C5, C6orf120, CA12, CA14, CA5BP1, CACNA1D, CALCRL, CAMKK2, CASP1, CCNA1, CCNA2, CD1B, CD2BP2, CD3E, CD8B, CDKN2A, CDS2, CES2, CHMP6,
CHRDL1, CHRNA2, CIB2, CLCN7, CLEC16A, CLEC4A, CLPTM1, CMC2, COCH, COL18A1, COL1A1, CORO1A, CREG1, CRH, CRISP1, CRYGA, CRYGB, CRYGC, CTNNA1, CXCL10, CXCL11, CYP2A7, CYP51A1, DCHS2, DCLK1,
DCPH1, DCTD, DDX52, DGCR8, DHRS12, DHRS7, DISC1, DLGAP1, DMTN, DSG2, DST, EDA, EDNRA, ELOC, EPB41L1, EPHA3, EPS8L1, ERBB3, ETV2, ETV5, FAM182B, FBXL6, FBXO24, FOSL2, FOXJ3,
FOXO3, FUT1, GADD45A, GALC, GHR, GNAI3, GOLGA1, GORASP2, GPATCH8, GRN, GRTP1, GTF2H3, HERC6, HLX, HSPH1, IGHM, INE1, ITGA10, LAMA3, LIMCH1, MAP3K4, MCOLN1, MELK, NAXD, NIBAN1,
NR0B1, NR4A2, NUFIP1, NUP188, OSGIN1, PATJ, PHGDH, PIK3R3, PLS1, PRSS53, PSMD9, PTMA, SEPTIN6, SLC14A2, TAF7L, TAF9B, TCP11L1, TEDC2, TGFB2, WIPI1, XRCC4, ZNF451, ZNF512B, ZNF586, ZNF593,
ZNF783, ZNF862, ZNHIT2, ZSCAN16

Down-regulated or lower (129):
AARSD1 AASDHPPT ABCG1 ABHD2 ACTN4 ACTR2 ADAMTS8 ADSL AGER AIMP2 ALX3 ANKRD12 APAF1 APEH ARHGAP25 ARHGAP33 ARHGAP44 ARID4B ARID5B ATP2C1 ATP5MG ATP6V1E1 BAHCC1 BEX4 BMP1
CACNA1I CAMK2B CASKIN2 CASP3 CBS CCDC88A CCL5 CD81 CDC14A CDH18 CDHR1 CDK4 CDK5RAP3 CHD3 CLCNKB CLEC7A CLN3 COA1 CRYBB1 CSPG5 CTNND1 CTRL CYP1A1 DAXX DCAF8
DDX46 DEGS1 DMAC2L DNAH17 DNAI2 DNAJC4 DPY19L2P2 DPYSL3 DPYSL4 DSP EBP EIF2AK1 EIF4A1 EIF5A ELK4 EP300 EPS8L3 ERLIN1 EVA1B FAM13A FGA FHL1 FHL2 FPGT GABRR2
GATA1 GFAP GPATCH1 GPR137 GPR65 GRIN1 GTF2H5 HBB HFE HHEX HRC IFNA14 JMJD6 KCND3 KLF3-AS1 KNOP1 L1CAM LINC01565 LPGAT1 MAP2K3 METRN METTL4 MTDH MYO1F NALF2
NOC2L NOP56 NRP2 NUSAP1 OR2W1 OXA1L P3H2 PAN2 PCLAF PIP4K2C PRDX6 PREPL PRR15L PSPH RAB3GAP1 RFX5 RPAP1 SGF29 SH3BP5 SLF2 SMNDC1 STAT5B TBC1D1 TMEM109 TMEM258
TRAM2 UBE2L6 USP14 ZNF148
